# CPC012 VCAP 24H-BRD-K32896438-10.0

Organism: Homo sapiens
Source: Enrichr library LINCS L1000 Chem Pert
Set type: genes differentially expressed after treatment with a drug or compound
Resource: https://clue.io/

Up-regulated or higher (152):
AASS, ABAT, ABCA1, ACTB, ADCYAP1, ADH5, ADRA1A, ADRA2A, AGFG2, AKAP8L, ALDOB, ANKRA2, ANKRD12, AP1M2, APOE, ARHGEF2, ARID5B, ASIC2, ATG4B, ATP5MJ, ATRAID, AURKA, BAG4, BGN, BSPRY,
BTD, C11orf71, C6orf47, CACNA1I, CACNG5, CALM3, CAPN10, CAPRIN1, CASP6, CCL25, CCND1, CD40, CD81, CDC45, CDHR1, CENPC, CEP72, CEP97, CFH, CHRM5, CILP, CLCNKB, CLN3, CNTN1, COCH,
COL11A2, COL19A1, COPZ2, CORIN, CPNE6, CREM, CTF1, DCAF11, DICER1, DIPK2B, DMP1, DOCK6, DPF2, DPM2, DRAM1, DTL, DTNA, DVL1, EDA, EDA2R, EDEM3, EHD3, EP300, ERLIN1, ESR1,
FGA, FN1, FNBP1, FOXC2, GLP2R, GMNN, GREM1, HADHA, HAVCR1, HDC, HEMK1, HNF4G, HNRNPA3, HOMER2, HSP90B1, HSPG2, HSPH1, HTR5A, HUS1, IL16, IL6ST, IQCH, ITGA10, ITGA2B, ITGB5,
ITGBL1, JAK3, JPT2, KCNJ12, KLHL21, KRT5, LOXL1, MACF1, MBNL1, MELK, NASP, NOC2L, NPR2, NR0B1, NR0B2, NREP, NRP2, NUDT9, OAT, OGN, PATJ, PCDH1, PHGDH, PKLR, PKP3,
POLD4, POLG2, PPFIBP2, PPIB, PPID, PRCP, PTGDR, PTK2B, PTPN13, RBM15B, RITA1, RNMT, SKIC2, SMC1A, SOX11, SPAG7, ST8SIA3, SYNGR3, TANC2, TMEM258, TMEM97, UBE3B, UBQLN2, WASHC3, XBP1,
XPNPEP2, ZFAND5

Down-regulated or lower (87):
ABCA6 ABCC1 ABCD1 ABHD5 ADAMTS6 ADM ALDH9A1 ALDOA ANAPC5 APAF1 ARHGAP25 ARPC3 ASGR2 ASIC3 ATP6V0C BAD BCAT1 C8A CAPNS1 CASP2 CASP7 CCKBR CCL22 CD14 CD33
CD4 CDC14B CDC42 CETN3 CIB2 CLEC1B CMA1 CMPK1 CNOT4 COPB2 CPNE3 CSNK1E CYP1A1 DEPP1 DHRS2 DIAPH1 DKC1 DPT DRD3 DSP DUSP3 DYNC2LI1 DYRK1A ELK4 FAM86B1
FBN2 FBXO11 FN3K FRMD4B GABRA4 GATA2 GATA3 GPER1 GPR161 GRB14 GUK1 HECW1 IFT122 IKBKB KIFBP KYAT3 L1CAM MAPK13 MSH6 NUS1P3 OXCT1 PAGR1 PGRMC1 PLXND1 PSME1
PTK2 RECK SCP2 SEC61A2 SNTB2 SPTAN1 SRC TIMM17B TLE1 TMEM259 USP7 ZNF862
